Gene set: Silodosin_HS-578T
Species: Homo sapiens
Database: Harmonizome dataset Tahoe Therapeutics Tahoe 100M Perturbation Atlas
Description: Silodosin perturbation in HS-578T cell line (Tahoe Therapeutics)
Set type: drug perturbation
Association: gene-drug perturbation associations by differential expression of gene following drug perturbation
Measurement: gene expression by RNA-seq

Increased expression (100):
COL6A3, IGFBP3, PLOD2, ASPH, ZBTB20, PSD3, DST, CXCL8, EXT1, HMGA2, VCAN, DPYD, SEMA5A, ALCAM, FBN1, INHBA, MAP4K4, FNDC3B, CD44, GLIS3, ITGA2, FN1, MAGI2, VPS13B, DCBLD2,
SLC4A7, VMP1, MAML2, NKAIN3, JAK2, ADAMTS6, OSMR, RERE, VEGFA, LAMC1, HAS2, LTBP1, SMAD3, MTSS1, EDIL3, WWTR1, HSP90AA1, ERRFI1, ZFPM2, ANTXR2, KLF7, MYH9, PHLDA1, STAT1, MACF1,
PDE3A, PAPPA, CNTN5, NR3C1, ADAM12, ITGB1, DPYSL3, GPC6, BNC2, FAT1, RUNX2, MAP1B, ZBTB38, TFPI, EHBP1, ASCC3, LRP1B, NAV1, TRPS1, FER, CENPF, MICAL2, PPFIBP1, CLIC4, PICALM,
ZEB2, DDX60L, UACA, SERPINE1, PDE4D, RBMS1, SVIL, SMC4, SEMA3C, VEGFC, PTGS2, ARHGAP29, ATP13A3, SFPQ, AXL, HSP90AB1, POSTN, YWHAQ, WNT5A, MSRB3, PPP3CA, SOCS5, STAU2, MYO10, PRR16

Decreased expression (100):
NDRG1 HSPA5 VIM MT2A TMSB10 GAPDH FTL COL1A1 CADM1 RPS8 RPL35A PTMA IER3 RPS6 HSP90B1 TPT1 RPS19 CALR KCNMA1 RPL23 EEF2 RPS3 RAB2A LGALS1 RPS12
TGFBI RPL19 RPL12 RPL5 HLA-B RPL26 P4HB RPS16 GOLGA4 MT1X RPL37A WSB1 RPL8 PABPC1 SPARC SPOCK1 RPL11 MTDH CAMTA1 S100A9 RPLP2 RPLP1 RPL36 RACK1 TMEM158
TRIO DPYSL2 RPL28 ADM RPL30 RABGEF1 RPL17-C18orf32 UQCRB LIMS1 RAP1B ACTG1 RPL32 EIF1 RPL34 RAB1A RBM39 RPS24 RAB7A EEF1D WASF2 RPL9 HILPDA RPS20 MARCKS P4HA2
RPS17 ANKRD11 GARS1 CAVIN1 HSPA9 RPL7 IFITM3 RPL31 HERPUD1 TSC22D2 RPS5 ZFAND3 RPS13 RPL37 SH3BGRL3 RPS25 LOXL2 PFN1 RLF MYO9B SEC61G RPS27A TAF1D RPS11 NEDD4L
